CPC015 MCF7 6H-salmeterol-10.0
Homo sapiens, Enrichr library LINCS L1000 Chem Pert

Set type: genes differentially expressed after treatment with a drug or compound
Resource: https://clue.io/

Up-regulated or higher (8):
ATP2B1, CBFA2T2, H2BC8, HSPA1L, IFNGR1, NRXN3, RIPOR1, TAF4

Down-regulated or lower (2):
- CEP85 (centrosomal protein 85)
- SESN1 (sestrin 1)
